Set: BRD-A76528577_Vincristine sulfate_HCC515_24.0_h_10.0_um
Species: Homo sapiens
Database: Harmonizome dataset LINCS L1000 CMAP Signatures of Differentially Expressed Genes for Small Molecules
Set type: small molecule perturbation
Association: gene-small molecule associations by differential expression of gene following small molecule perturbation
Measurement: gene expression by L1000 assay

Increased expression (62):
CAB39, BHLHE41, NAT1, MAOA, RAB9A, SGK1, SPAG1, CALML5, SYBU, H1-2, PEX11A, STS, ITGA6, FXYD3, DNAJC6, PTGS1, LPAR1, S100A11, CAPN2, CDH1, SLC4A4, EFNB2, SLC39A8, HES1, DMD,
CEACAM6, CYFIP1, DST, CAV1, MAFF, 1060P11.3, AQP3, EMP1, YWHAH, ARHGAP29, KIF20A, MYBL1, UNC13B, CD14, CPM, SH3BGRL3, CST1, SPARC, DMXL2, IPO13, STX1A, PRUNE2, H2BC4, CNPY3, KIFBP,
TACSTD2, ITPRID2, NPY1R, TTLL7, CD9, LYN, PSD3, ST14, EPCAM, SLC1A1, GNAQ, LRRFIP1

Decreased expression (59):
AGT, AKR1C3, ALB, APBB2, APOB, ASPN, BCL2L1, BID, BZW2, C6orf62, CARMIL1, CD200, CD24, CD36, CDK1, CHMP4A, CLNS1A, CLU, COL1A1, CPE, CREB1, DCN, DDX17, DICER1, E2F2,
EIF4B, EIF5A, FABP4, GCH1, GPX3, GSTT1, HP, IGFBP2, LRRC17, MARCHF6, MYC, NFKBIA, ORM1, PAK1, PEG3, PHGDH, PRDX2, RARRES2, RBP4, RPS11, SLC16A7, SLC38A1, SMAD1, SRSF7, SST,
SULF1, SUPV3L1, TRAK2, TTPAL, TTR, TYMS, VCAN, ZFP36L2, ZNF24
